# Top 20 Microglia-Enriched Genes PMID26060301

Organism: Mus musculus
Source: Enrichr library HDSigDB Mouse 2021
Set type: gene signatures collected for Huntington's disease research
Resource: https://www.hdinhd.org/

Genes (19):
Alox5ap, C1qa, C3, C3ar1, Ccl3, Ccl4, Cd53, Cd74, Dhrs9, Gpr183, Il1b, Itgax, Laptm5, Lcp1, Msr1, Olr1, Plek, Ptprc, Rgs10

Study: PMID:26060301
